Organism: Homo sapiens
Source: Enrichr library LINCS L1000 Chem Pert
Set type: genes differentially expressed after treatment with a drug or compound
Resource: https://clue.io/

Up-regulated or higher (102):
- ACOT7 (acyl-CoA thioesterase 7)
- ADAM23 (ADAM metallopeptidase domain 23)
- ADK (adenosine kinase)
- ADO (2-aminoethanethiol dioxygenase)
- AK2 (adenylate kinase 2)
- AMACR (alpha-methylacyl-CoA racemase)
- AMBP (alpha-1-microglobulin/bikunin precursor)
- ANO1 (anoctamin 1)
- ANO2 (anoctamin 2)
- ANXA11 (annexin A11)
- APOE (apolipoprotein E)
- ARID4B (AT-rich interaction domain 4B)
- ARIH1 (ariadne RBR E3 ubiquitin protein ligase 1)
- ASF1B (anti-silencing function 1B histone chaperone)
- ASGR1 (asialoglycoprotein receptor 1)
- ASMTL (acetylserotonin O-methyltransferase like)
- ATG12 (autophagy related 12)
- ATP6V0C (ATPase H+ transporting V0 subunit c)
- ATP9A (ATPase phospholipid transporting 9A)
- ATRAID (all-trans retinoic acid induced differentiation factor)
- AUP1 (AUP1 lipid droplet regulating VLDL assembly factor)
- BBS4 (Bardet-Biedl syndrome 4)
- BCAN (brevican)
- BCL7A (BAF chromatin remodeling complex subunit BCL7A)
- BHLHE40 (basic helix-loop-helix family member e40)
- C1QA (complement C1q A chain)
- C1QB (complement C1q B chain)
- C2orf72 (chromosome 2 open reading frame 72)
- CA4 (carbonic anhydrase 4)
- CASP6 (caspase 6)
- CCL25 (C-C motif chemokine ligand 25)
- CDK13 (cyclin dependent kinase 13)
- CDR1 (cerebellar degeneration related 1)
- CHI3L1 (chitinase 3 like 1)
- CHRDL1 (chordin like 1)
- CIB2 (calcium and integrin binding family member 2)
- CLASP2 (cytoplasmic linker associated protein 2)
- CLCN7 (Cl-/H+ antiporter 7)
- CNTNAP2 (contactin associated protein 2)
- COL1A1 (collagen type I alpha 1 chain)
- COMT (catechol-O-methyltransferase)
- CSK (C-terminal Src kinase)
- CTSE (cathepsin E)
- CTTN (cortactin)
- DGCR8 (DGCR8 microprocessor complex subunit)
- DIPK1A (divergent protein kinase domain 1A)
- DNASE1L2 (deoxyribonuclease 1 like 2)
- DPYSL3 (dihydropyrimidinase like 3)
- DSG2 (desmoglein 2)
- DTNB (dystrobrevin beta)
- DYRK1B (dual specificity tyrosine phosphorylation regulated kinase 1B)
- EN1 (engrailed homeobox 1)
- EPS8L1 (EPS8 signaling adaptor L1)
- ERBB3 (erb-b2 receptor tyrosine kinase 3)
- ESR1 (estrogen receptor 1)
- FAM120A (family with sequence similarity 120 member A)
- FYN (FYN proto-oncogene, Src family tyrosine kinase)
- FZD7 (frizzled class receptor 7)
- GCLC (glutamate-cysteine ligase catalytic subunit)
- GNAT1 (G protein subunit alpha transducin 1)
- GNB5 (G protein subunit beta 5)
- GP9 (glycoprotein IX platelet)
- GYS1 (glycogen synthase 1)
- HDAC6 (histone deacetylase 6)
- HLA-DMA (major histocompatibility complex, class II, DM alpha)
- HLA-DQB1 (major histocompatibility complex, class II, DQ beta 1)
- HTR3A (5-hydroxytryptamine receptor 3A)
- HTR5A (5-hydroxytryptamine receptor 5A)
- INF2 (inverted formin 2)
- ITGBL1 (integrin subunit beta like 1)
- ITPKA (inositol-trisphosphate 3-kinase A)
- JPT2 (Jupiter microtubule associated homolog 2)
- KDM6A (lysine demethylase 6A)
- KIF5C (kinesin family member 5C)
- KRT5 (keratin 5)
- LIMK2 (LIM domain kinase 2)
- LINC00588 (long independently transcribed non-coding RNA 588)
- LINC01565 (long independently transcribed non-coding RNA 1565)
- LMO4 (LIM domain only 4)
- MACF1 (microtubule actin crosslinking factor 1)
- MUC1 (mucin 1, cell surface associated)
- NAXD (NAD(P)HX dehydratase)
- NOTCH1 (notch receptor 1)
- NRF1 (nuclear respiratory factor 1)
- NRL (neural retina leucine zipper)
- NRSN2 (neurensin 2)
- NRTN (neurturin)
- NUDT21 (nudix hydrolase 21)
- PCM1 (pericentriolar material 1)
- POU5F1P4 (POU class 5 homeobox 1 pseudogene 4)
- RGS5 (regulator of G protein signaling 5)
- SMC1A (structural maintenance of chromosomes 1A)
- STK10 (serine/threonine kinase 10)
- STUM (stum, mechanosensory transduction mediator homolog)
- TAF1D (TATA-box binding protein associated factor, RNA polymerase I subunit D)
- TRAP1 (TNF receptor associated protein 1)
- TUBB6 (tubulin beta 6 class V)
- UBE2C (ubiquitin conjugating enzyme E2 C)
- VCAM1 (vascular cell adhesion molecule 1)
- ZNF821 (zinc finger protein 821)
- ZNF83 (zinc finger protein 83)
- ZNF862 (zinc finger protein 862)

Down-regulated or lower (150):
- ABCB6 (ATP binding cassette subfamily B member 6 (LAN blood group))
- ADCY2 (adenylate cyclase 2)
- ADH5 (alcohol dehydrogenase 5 (class III), chi polypeptide)
- AKAP13 (A-kinase anchoring protein 13)
- AKT1 (AKT serine/threonine kinase 1)
- AKTIP (AKT interacting protein)
- ALDH18A1 (aldehyde dehydrogenase 18 family member A1)
- AMACR (alpha-methylacyl-CoA racemase)
- ANAPC5 (anaphase promoting complex subunit 5)
- ANGEL1 (angel homolog 1)
- ANGPT2 (angiopoietin 2)
- ANK1 (ankyrin 1)
- ANXA11 (annexin A11)
- ANXA2P3 (annexin A2 pseudogene 3)
- AP3D1 (adaptor related protein complex 3 subunit delta 1)
- ARHGDIA (Rho GDP dissociation inhibitor alpha)
- ARID5B (AT-rich interaction domain 5B)
- ASRGL1 (asparaginase and isoaspartyl peptidase 1)
- ATG4A (autophagy related 4A cysteine peptidase)
- ATP13A3 (ATPase 13A3)
- ATXN10 (ataxin 10)
- AVPR1B (arginine vasopressin receptor 1B)
- BCLAF1 (BCL2 associated transcription factor 1)
- BICC1 (BicC family RNA binding protein 1)
- BLZF1 (basic leucine zipper nuclear factor 1)
- BNC2 (basonuclin zinc finger protein 2)
- BTBD3 (BTB domain containing 3)
- BUB1 (BUB1 mitotic checkpoint serine/threonine kinase)
- C5 (complement C5)
- CALR (calreticulin)
- CASKIN2 (CASK interacting protein 2)
- CASP2 (caspase 2)
- CCDC25 (coiled-coil domain containing 25)
- CCDC81 (coiled-coil domain containing 81)
- CCNC (cyclin C)
- CD40 (CD40 molecule)
- CD7 (CD7 molecule)
- CDC14B (cell division cycle 14B)
- CDC25A (cell division cycle 25A)
- CDC27 (cell division cycle 27)
- CDC42EP1 (CDC42 effector protein 1)
- CDC42EP2 (CDC42 effector protein 2)
- CDKL3 (cyclin dependent kinase like 3)
- CDKN2D (cyclin dependent kinase inhibitor 2D)
- CEP97 (centrosomal protein 97)
- CHML (CHM like Rab escort protein)
- COCH (cochlin)
- COPZ2 (coat protein complex I subunit zeta 2)
- CORIN (corin, serine peptidase)
- COX7C (cytochrome c oxidase subunit 7C)
- CPA2 (carboxypeptidase A2)
- CREM (cAMP responsive element modulator)
- CRY2 (cryptochrome circadian regulator 2)
- CTDP1 (CTD phosphatase 1)
- CTDSP1 (CTD small phosphatase 1)
- CXCR6 (C-X-C motif chemokine receptor 6)
- CYB5R2 (cytochrome b5 reductase 2)
- CYP1A1 (cytochrome P450 family 1 subfamily A member 1)
- CYP2W1 (cytochrome P450 family 2 subfamily W member 1)
- CYP51A1 (cytochrome P450 family 51 subfamily A member 1)
- DBP (D-box binding PAR bZIP transcription factor)
- DCK (deoxycytidine kinase)
- DHX9 (DExH-box helicase 9)
- DNPH1 (2'-deoxynucleoside 5'-phosphate N-hydrolase 1)
- DPY19L2P2 (DPY19L2 pseudogene 2)
- EIF3M (eukaryotic translation initiation factor 3 subunit M)
- ELOC (elongin C)
- ERAL1 (Era like 12S mitochondrial rRNA chaperone 1)
- ERBIN (erbb2 interacting protein)
- ETV6 (ETS variant transcription factor 6)
- FDFT1 (farnesyl-diphosphate farnesyltransferase 1)
- FGFR1 (fibroblast growth factor receptor 1)
- FLAD1 (flavin adenine dinucleotide synthetase 1)
- FLJ42627 (uncharacterized LOC645644)
- FNDC4 (fibronectin type III domain containing 4)
- GABBR2 (gamma-aminobutyric acid type B receptor subunit 2)
- GAS8-AS1 (GAS8 antisense RNA 1)
- GBE1 (1,4-alpha-glucan branching enzyme 1)
- GDI2 (GDP dissociation inhibitor 2)
- GH1 (growth hormone 1)
- GORASP2 (golgi reassembly stacking protein 2)
- GRB7 (growth factor receptor bound protein 7)
- GRID2 (glutamate ionotropic receptor delta type subunit 2)
- HMGCS1 (3-hydroxy-3-methylglutaryl-CoA synthase 1)
- HNRNPL (heterogeneous nuclear ribonucleoprotein L)
- IGLV2-23 (immunoglobulin lambda variable 2-23)
- IQCH (IQ motif containing H)
- JMJD7 (jumonji domain containing 7)
- KIFBP (kinesin family binding protein)
- KNOP1 (lysine rich nucleolar protein 1)
- LHCGR (luteinizing hormone/choriogonadotropin receptor)
- ME2 (malic enzyme 2)
- MNAT1 (MNAT1 component of CDK activating kinase)
- MPP3 (MAGUK p55 scaffold protein 3)
- NOLC1 (nucleolar and coiled-body phosphoprotein 1)
- NPEPL1 (aminopeptidase like 1)
- NQO2 (N-ribosyldihydronicotinamide:quinone dehydrogenase 2)
- NR3C1 (nuclear receptor subfamily 3 group C member 1)
- NUP133 (nucleoporin 133)
- PECR (peroxisomal trans-2-enoyl-CoA reductase)
- PLSCR2 (phospholipid scramblase 2)
- PLXDC1 (plexin domain containing 1)
- PLXNA1 (plexin A1)
- PODXL (podocalyxin like)
- POLD4 (DNA polymerase delta 4, accessory subunit)
- POU3F2 (POU class 3 homeobox 2)
- PPAN (peter pan homolog)
- PPIA (peptidylprolyl isomerase A)
- PPIB (peptidylprolyl isomerase B)
- PPID (peptidylprolyl isomerase D)
- PPP1R14B (protein phosphatase 1 regulatory inhibitor subunit 14B)
- PSMC4 (proteasome 26S subunit, ATPase 4)
- PTGES (prostaglandin E synthase)
- PTPN1 (protein tyrosine phosphatase non-receptor type 1)
- PTPN13 (protein tyrosine phosphatase non-receptor type 13)
- RAB11B (RAB11B, member RAS oncogene family)
- RBCK1 (RANBP2-type and C3HC4-type zinc finger containing 1)
- RELB (RELB proto-oncogene, NF-kB subunit)
- RFPL2 (ret finger protein like 2)
- RFX1 (regulatory factor X1)
- RGS2 (regulator of G protein signaling 2)
- RNASEH2A (ribonuclease H2 subunit A)
- RPA1 (replication protein A1)
- RPL18 (ribosomal protein L18)
- RREB1 (ras responsive element binding protein 1)
- RRP8 (ribosomal RNA processing 8)
- SATB1 (SATB homeobox 1)
- SERPINB13 (serpin family B member 13)
- SIKE1 (suppressor of IKBKE 1)
- SLC22A1 (solute carrier family 22 member 1)
- SLC38A6 (solute carrier family 38 member 6)
- SLCO5A1 (solute carrier organic anion transporter family member 5A1)
- SMNDC1 (survival motor neuron domain containing 1)
- SNCA (synuclein alpha)
- SPAG7 (sperm associated antigen 7)
- SPINK2 (serine peptidase inhibitor Kazal type 2)
- SQLE (squalene epoxidase)
- SRC (SRC proto-oncogene, non-receptor tyrosine kinase)
- SSBP2 (single stranded DNA binding protein 2)
- SSTR3 (somatostatin receptor 3)
- STAMBP (STAM binding protein)
- STXBP2 (syntaxin binding protein 2)
- TCAF1 (TRPM8 channel associated factor 1)
- TCP11L1 (t-complex 11 like 1)
- THAP11 (THAP domain containing 11)
- TJP1 (tight junction protein 1)
- TRAPPC3 (trafficking protein particle complex subunit 3)
- TSKU (tsukushi, small leucine rich proteoglycan)
- XBP1 (X-box binding protein 1)
- XK (X-linked Kx blood group antigen, Kell and VPS13A binding protein)

Set: CPC006 HA1E 24H-quinacrine dihydrochloride dihydrate-10.0
